CPC012 HCC515 6H-BRD-K87909389-10.0
Homo sapiens, Enrichr library LINCS L1000 Chem Pert

Set type: genes differentially expressed after treatment with a drug or compound
Resource: https://clue.io/

Up-regulated or higher (77):
EDA, PPID, FLJ20712, CYP1A2, FBXO24, CPNE6, CDKN2D, KATNA1, NARS1, NOS2, MTMR7, NR3C1, XK, BCL7A, RIPOR1, NR0B1, TMED10, ECEL1, C6orf62, LHCGR, IGHM, ACSF2, NKAPD1, BTD, CHML,
CYLD, NR0B2, CEP57, MAP1A, ITSN1, ACTB, MEIS3P1, TGM2, APMAP, SBSPON, GLO1, GRIN2A, DUSP3, ZNF512B, TGFB2, CHN2, GJB5, BCL6, COPZ1, NBR1, CDK10, CROCCP3, COPS8, MYCBP, INPP5B,
FPGS, DTNA, DEFB1, CMAS, HAVCR1, APOE, KLK13, IQCC, GPRASP3, TG, MAP2K2, BBIP1, RASGRF1, CCNC, AHCYL2, CEP85, CILP, NCR3, RC3H2, AMZ2, AGRN, PPP1R7, ATP6V0E1, ADSS2, NALF2,
CSF2RA, BMAL1

Down-regulated or lower (116):
- ABCA5 (ATP binding cassette subfamily A member 5)
- ABCA6 (ATP binding cassette subfamily A member 6)
- ABCF1 (ATP binding cassette subfamily F member 1)
- ABCF2 (ATP binding cassette subfamily F member 2)
- ACAA1 (acetyl-CoA acyltransferase 1)
- ACO2 (aconitase 2)
- ADAM22 (ADAM metallopeptidase domain 22)
- ADAM23 (ADAM metallopeptidase domain 23)
- ADAMTS7 (ADAM metallopeptidase with thrombospondin type 1 motif 7)
- ADCY10 (adenylate cyclase 10)
- ADH5 (alcohol dehydrogenase 5 (class III), chi polypeptide)
- AKR1B1 (aldo-keto reductase family 1 member B)
- AMACR (alpha-methylacyl-CoA racemase)
- AMDHD2 (amidohydrolase domain containing 2)
- ANGPTL2 (angiopoietin like 2)
- ANKRD10 (ankyrin repeat domain 10)
- AP3S2 (adaptor related protein complex 3 subunit sigma 2)
- APEH (acylaminoacyl-peptide hydrolase)
- ARHGAP25 (Rho GTPase activating protein 25)
- ARID5B (AT-rich interaction domain 5B)
- ARL4D (ARF like GTPase 4D)
- ARL6IP1 (ARL6 interacting reticulophagy regulator 1)
- ARPC2 (actin related protein 2/3 complex subunit 2)
- ASGR2 (asialoglycoprotein receptor 2)
- ASMT (acetylserotonin O-methyltransferase)
- ASMTL-AS1 (ASMTL antisense RNA 1)
- ATP2B1 (ATPase plasma membrane Ca2+ transporting 1)
- ATXN7L1 (ataxin 7 like 1)
- AURKA (aurora kinase A)
- BHLHE40 (basic helix-loop-helix family member e40)
- BNIP3L (BCL2 interacting protein 3 like)
- BTG3 (BTG anti-proliferation factor 3)
- C11orf71 (chromosome 11 open reading frame 71)
- C3 (complement C3)
- CA4 (carbonic anhydrase 4)
- CACNA1I (calcium voltage-gated channel subunit alpha1 I)
- CALU (calumenin)
- CARMIL1 (capping protein regulator and myosin 1 linker 1)
- CBR3 (carbonyl reductase 3)
- CCKBR (cholecystokinin B receptor)
- CCL18 (C-C motif chemokine ligand 18)
- CCN2 (cellular communication network factor 2)
- CCR9 (C-C motif chemokine receptor 9)
- CD84 (CD84 molecule)
- CDC40 (cell division cycle 40)
- CEBPB (CCAAT enhancer binding protein beta)
- CFLAR (CASP8 and FADD like apoptosis regulator)
- CHD8 (chromodomain helicase DNA binding protein 8)
- CHRNG (cholinergic receptor nicotinic gamma subunit)
- CLDN11 (claudin 11)
- COIL (coilin)
- COL6A1 (collagen type VI alpha 1 chain)
- COPS7A (COP9 signalosome subunit 7A)
- CORO1A (coronin 1A)
- CREBL2 (cAMP responsive element binding protein like 2)
- CTF1 (cardiotrophin 1)
- CTRL (chymotrypsin like)
- CYP3A43 (cytochrome P450 family 3 subfamily A member 43)
- CYTH1 (cytohesin 1)
- DAXX (death domain associated protein)
- DDR2 (discoidin domain receptor tyrosine kinase 2)
- DDX3X (DEAD-box helicase 3 X-linked)
- DKK3 (dickkopf Wnt signaling pathway inhibitor 3)
- DMAC2L (distal membrane arm assembly component 2 like)
- DMD (dystrophin)
- DNALI1 (dynein axonemal light intermediate chain 1)
- DOK5 (docking protein 5)
- DPP6 (dipeptidyl peptidase like 6)
- DPYSL3 (dihydropyrimidinase like 3)
- DUSP10 (dual specificity phosphatase 10)
- DVL2 (dishevelled segment polarity protein 2)
- EED (embryonic ectoderm development)
- EIF4E2 (eukaryotic translation initiation factor 4E family member 2)
- EPHX2 (epoxide hydrolase 2)
- FAM149B1 (family with sequence similarity 149 member B1)
- FBXO38 (F-box protein 38)
- FLAD1 (flavin adenine dinucleotide synthetase 1)
- FOXC2 (forkhead box C2)
- GALNS (galactosamine (N-acetyl)-6-sulfatase)
- GATA1 (GATA binding protein 1)
- GATA3 (GATA binding protein 3)
- GJB1 (gap junction protein beta 1)
- GOSR1 (golgi SNAP receptor complex member 1)
- GRIN1 (glutamate ionotropic receptor NMDA type subunit 1)
- HAS1 (hyaluronan synthase 1)
- HDAC6 (histone deacetylase 6)
- HEMK1 (HemK methyltransferase 1, mitochondrial release factors N(5)-glutamine)
- HLA-C (major histocompatibility complex, class I, C)
- HOMER2 (homer scaffold protein 2)
- HSF1 (heat shock transcription factor 1)
- JMJD6 (jumonji domain containing 6, arginine demethylase and lysine hydroxylase)
- JPT2 (Jupiter microtubule associated homolog 2)
- KHDC4 (KH domain containing 4, pre-mRNA splicing factor)
- KIF14 (kinesin family member 14)
- LPGAT1 (lysophosphatidylglycerol acyltransferase 1)
- LYRM1 (LYR motif containing 1)
- MAP2K5 (mitogen-activated protein kinase kinase 5)
- MELK (maternal embryonic leucine zipper kinase)
- NNT (nicotinamide nucleotide transhydrogenase)
- OXA1L (OXA1L mitochondrial inner membrane insertase)
- PAGR1 (PAXIP1 associated glutamate rich protein 1)
- PCM1 (pericentriolar material 1)
- PHGDH (phosphoglycerate dehydrogenase)
- PHKB (phosphorylase kinase regulatory subunit beta)
- PPIC (peptidylprolyl isomerase C)
- PPIL2 (peptidylprolyl isomerase like 2)
- PPP1CA (protein phosphatase 1 catalytic subunit alpha)
- PSMD2 (proteasome 26S subunit ubiquitin receptor, non-ATPase 2)
- RAB3GAP1 (RAB3 GTPase activating protein catalytic subunit 1)
- SH3BP5 (SH3 domain binding protein 5)
- SMNDC1 (survival motor neuron domain containing 1)
- SMYD3 (SET and MYND domain containing 3)
- SPAG7 (sperm associated antigen 7)
- STAT5B (signal transducer and activator of transcription 5B)
- TCF20 (transcription factor 20)
- TPM1 (tropomyosin 1)
